Set: talampicillin-7254
Species: Homo sapiens
Database: Harmonizome dataset CMAP Signatures of Differentially Expressed Genes for Small Molecules
Set type: small molecule perturbation
Association: gene-small molecule associations by differential expression of gene following small molecule perturbation
Measurement: gene expression by microarray

Increased expression (99):
- G3BP1 (G3BP stress granule assembly factor 1)
- CYP2D6 (cytochrome P450 family 2 subfamily D member 6 (gene/pseudogene))
- GALK2 (galactokinase 2)
- RABIF (RAB interacting factor)
- ZMIZ2 (zinc finger MIZ-type containing 2)
- A1CF (APOBEC1 complementation factor)
- SSBP2 (single stranded DNA binding protein 2)
- PDS5A (PDS5 cohesin associated factor A)
- RNFT1 (ring finger protein, transmembrane 1)
- ABCC3 (ATP binding cassette subfamily C member 3)
- OAS2 (2'-5'-oligoadenylate synthetase 2)
- EIF1AY (eukaryotic translation initiation factor 1A Y-linked)
- IFNGR1 (interferon gamma receptor 1)
- NFKBIL1 (NFKB inhibitor like 1)
- IL11RA (interleukin 11 receptor subunit alpha)
- IFI30 (IFI30 lysosomal thiol reductase)
- TRIM23 (tripartite motif containing 23)
- TNFRSF4 (TNF receptor superfamily member 4)
- WIPF1 (WAS/WASL interacting protein family member 1)
- TXLNG (taxilin gamma)
- ZHX3 (zinc fingers and homeoboxes 3)
- MAK (male germ cell associated kinase)
- BCL3 (BCL3 transcription coactivator)
- SLC20A2 (solute carrier family 20 member 2)
- AKAP17A (A-kinase anchoring protein 17A)
- SYT1 (synaptotagmin 1)
- FLI1 (Fli-1 proto-oncogene, ETS transcription factor)
- APC (APC regulator of Wnt signaling pathway)
- PLEKHO1 (pleckstrin homology domain containing O1)
- RARG (retinoic acid receptor gamma)
- ZNF10 (zinc finger protein 10)
- NUMA1 (nuclear mitotic apparatus protein 1)
- ATAD5 (ATPase family AAA domain containing 5)
- STX7 (syntaxin 7)
- STX6 (syntaxin 6)
- IRF1 (interferon regulatory factor 1)
- BCL11A (BCL11 transcription factor A)
- DIPK1A (divergent protein kinase domain 1A)
- TRIM25 (tripartite motif containing 25)
- ENPP4 (ectonucleotide pyrophosphatase/phosphodiesterase 4)
- NF2 (NF2, moesin-ezrin-radixin like (MERLIN) tumor suppressor)
- KLK7 (kallikrein related peptidase 7)
- PVR (PVR cell adhesion molecule)
- GOLGA1 (golgin A1)
- ANOS1 (anosmin 1)
- C7 (complement C7)
- ALAD (aminolevulinate dehydratase)
- NNMT (nicotinamide N-methyltransferase)
- LHX2 (LIM homeobox 2)
- ALOX12P2 (arachidonate 12-lipoxygenase pseudogene 2)
- EPHB2 (EPH receptor B2)
- SOCS6 (suppressor of cytokine signaling 6)
- RUNX1T1 (RUNX1 partner transcriptional co-repressor 1)
- HTR3A (5-hydroxytryptamine receptor 3A)
- CDC42EP3 (CDC42 effector protein 3)
- DBT (dihydrolipoamide branched chain transacylase E2)
- IL1A (interleukin 1 alpha)
- ANGPTL2 (angiopoietin like 2)
- VEZT (vezatin, adherens junctions transmembrane protein)
- NDUFB8 (NADH:ubiquinone oxidoreductase subunit B8)
- SMG7 (SMG7 nonsense mediated mRNA decay factor)
- SS18 (SS18 subunit of BAF chromatin remodeling complex)
- ATG16L1 (autophagy related 16 like 1)
- CD4 (CD4 molecule)
- NRP1 (neuropilin 1)
- TMEM40 (transmembrane protein 40)
- YY2 (YY2 transcription factor)
- AVL9 (AVL9 cell migration associated)
- SLC35H1 (solute carrier family 35 member H1)
- ZZEF1 (zinc finger ZZ-type and EF-hand domain containing 1)
- DOLPP1 (dolichyldiphosphatase 1)
- SLC25A16 (solute carrier family 25 member 16)
- ST3GAL4 (ST3 beta-galactoside alpha-2,3-sialyltransferase 4)
- PIK3R5 (phosphoinositide-3-kinase regulatory subunit 5)
- RGS17 (regulator of G protein signaling 17)
- NAV3 (neuron navigator 3)
- MMP14 (matrix metallopeptidase 14)
- CEP290 (centrosomal protein 290)
- APOC1 (apolipoprotein C1)
- ZNF778 (zinc finger protein 778)
- MLH3 (mutL homolog 3)
- WWC1 (WW and C2 domain containing 1)
- COL3A1 (collagen type III alpha 1 chain)
- GNL3L (G protein nucleolar 3 like)
- LIMCH1 (LIM and calponin homology domains 1)
- TRPV1 (transient receptor potential cation channel subfamily V member 1)
- DDR1-DT (DDR1 divergent transcript)
- NCOA3 (nuclear receptor coactivator 3)
- TBXAS1 (thromboxane A synthase 1)
- CADM4 (cell adhesion molecule 4)
- CFLAR (CASP8 and FADD like apoptosis regulator)
- BNIP1 (BCL2 interacting protein 1)
- SLC39A9 (solute carrier family 39 member 9)
- SLC12A4 (solute carrier family 12 member 4)
- MDC1 (mediator of DNA damage checkpoint 1)
- CEACAM6 (CEA cell adhesion molecule 6)
- TPMT (thiopurine S-methyltransferase)
- CDH6 (cadherin 6)
- SLC1A4 (solute carrier family 1 member 4)

Decreased expression (99):
- PLA2G15 (phospholipase A2 group XV)
- TNKS2 (tankyrase 2)
- NCAPH (non-SMC condensin I complex subunit H)
- RAB11B (RAB11B, member RAS oncogene family)
- EMD (emerin)
- PHKG2 (phosphorylase kinase catalytic subunit gamma 2)
- PLEKHA1 (pleckstrin homology domain containing A1)
- FPGS (folylpolyglutamate synthase)
- KDM5C (lysine demethylase 5C)
- ENTPD3 (ectonucleoside triphosphate diphosphohydrolase 3)
- OTUB2 (OTU deubiquitinase, ubiquitin aldehyde binding 2)
- WDR76 (WD repeat domain 76)
- RPS17P5 (ribosomal protein S17 pseudogene 5)
- SLC29A3 (solute carrier family 29 member 3)
- METTL25B (methyltransferase like 25B)
- SMG9 (SMG9 nonsense mediated mRNA decay factor)
- NR3C2 (nuclear receptor subfamily 3 group C member 2)
- RCBTB1 (RCC1 and BTB domain containing protein 1)
- PALMD (palmdelphin)
- MUL1 (mitochondrial E3 ubiquitin protein ligase 1)
- TACC3 (transforming acidic coiled-coil containing protein 3)
- DNMBP (dynamin binding protein)
- IFT56 (intraflagellar transport 56)
- PDZD2 (PDZ domain containing 2)
- MYL5 (myosin light chain 5)
- CNKSR1 (connector enhancer of kinase suppressor of Ras 1)
- FBXO2 (F-box protein 2)
- CHAC1 (ChaC glutathione specific gamma-glutamylcyclotransferase 1)
- ANKEF1 (ankyrin repeat and EF-hand domain containing 1)
- CCDC69 (coiled-coil domain containing 69)
- AXIN1 (axin 1)
- CLCF1 (cardiotrophin like cytokine factor 1)
- JCAD (junctional cadherin 5 associated)
- SNX16 (sorting nexin 16)
- KLK5 (kallikrein related peptidase 5)
- SLC12A8 (solute carrier family 12 member 8)
- SLC38A10 (solute carrier family 38 member 10)
- TIGD6 (tigger transposable element derived 6)
- CTSD (cathepsin D)
- GPATCH1 (G-patch domain containing 1)
- TNS2 (tensin 2)
- KLHL12 (kelch like family member 12)
- H3C2 (H3 clustered histone 2)
- ANKFY1 (ankyrin repeat and FYVE domain containing 1)
- NPR3 (natriuretic peptide receptor 3)
- INF2 (inverted formin 2)
- KIRREL1 (kirre like nephrin family adhesion molecule 1)
- TK1 (thymidine kinase 1)
- NT5C (5', 3'-nucleotidase, cytosolic)
- PTGER2 (prostaglandin E receptor 2)
- ESM1 (endothelial cell specific molecule 1)
- LCN2 (lipocalin 2)
- BCAS4 (breast carcinoma amplified sequence 4)
- GPRASP1 (G protein-coupled receptor associated sorting protein 1)
- KIF13B (kinesin family member 13B)
- MED22 (mediator complex subunit 22)
- NUBP2 (NUBP iron-sulfur cluster assembly factor 2, cytosolic)
- PLCB3 (phospholipase C beta 3)
- DTWD1 (DTW motif tRNA-uridine aminocarboxypropyltransferase 1)
- TNRC6B (trinucleotide repeat containing adaptor 6B)
- PDSS2 (decaprenyl diphosphate synthase subunit 2)
- NTSR1 (neurotensin receptor 1)
- AHDC1 (AT-hook DNA binding motif containing 1)
- IRF9 (interferon regulatory factor 9)
- KIAA0894
- ZNF230 (zinc finger protein 230)
- SLC2A6 (solute carrier family 2 member 6)
- NBEAL2 (neurobeachin like 2)
- MEIS3P1 (Meis homeobox 3 pseudogene 1)
- RBL1 (RB transcriptional corepressor like 1)
- ZNF816 (zinc finger protein 816)
- TDP1 (tyrosyl-DNA phosphodiesterase 1)
- TICAM1 (TIR domain containing adaptor molecule 1)
- VPS35L (VPS35 endosomal protein sorting factor like)
- PPP2R1A (protein phosphatase 2 scaffold subunit Aalpha)
- SERPINI1 (serpin family I member 1)
- HDAC4 (histone deacetylase 4)
- CLSPN (claspin)
- MXD3 (MAX dimerization protein 3)
- HIKESHI (heat shock protein nuclear import factor hikeshi)
- PRICKLE3 (prickle planar cell polarity protein 3)
- TRAPPC14 (trafficking protein particle complex subunit 14)
- LRRC49 (leucine rich repeat containing 49)
- GNB1L (G protein subunit beta 1 like)
- ANXA2P3 (annexin A2 pseudogene 3)
- LONRF3 (LON peptidase N-terminal domain and ring finger 3)
- USPL1 (ubiquitin specific peptidase like 1)
- SDC3 (syndecan 3)
- NOL6 (nucleolar protein 6)
- ATG2B (autophagy related 2B)
- FIRRM (FIGNL1 interacting regulator of recombination and mitosis)
- SPEG (striated muscle enriched protein kinase)
- CAPN5 (calpain 5)
- MYO1D (myosin ID)
- LMBR1L (limb development membrane protein 1 like)
- DRC8 (dynein regulatory complex subunit 8)
- KPTN (kaptin, actin binding protein)
- ZBTB48 (zinc finger and BTB domain containing 48)
- HYI (hydroxypyruvate isomerase (putative))
